Gene set: CPC012 PC3 24H-BRD-K94991378-10.0
Species: Homo sapiens
Database: Enrichr library LINCS L1000 Chem Pert
Set type: genes differentially expressed after treatment with a drug or compound
Resource: https://clue.io/

Up-regulated or higher (44):
- ADH5 (alcohol dehydrogenase 5 (class III), chi polypeptide)
- ANKRA2 (ankyrin repeat family A member 2)
- APOE (apolipoprotein E)
- ARHGAP33 (Rho GTPase activating protein 33)
- C11orf71 (chromosome 11 open reading frame 71)
- CACNG5 (calcium voltage-gated channel auxiliary subunit gamma 5)
- CCDC59 (coiled-coil domain containing 59)
- CD93 (CD93 molecule)
- CDHR1 (cadherin related family member 1)
- CNTN1 (contactin 1)
- DDX28 (DEAD-box helicase 28)
- DICER1 (dicer 1, ribonuclease III)
- FAM149B1 (family with sequence similarity 149 member B1)
- FOXC2 (forkhead box C2)
- GRIN1 (glutamate ionotropic receptor NMDA type subunit 1)
- HNF4G (hepatocyte nuclear factor 4 gamma)
- HSP90B1 (heat shock protein 90 beta family member 1)
- IGHM (immunoglobulin heavy constant mu)
- ITGB5 (integrin subunit beta 5)
- KCNK5 (potassium two pore domain channel subfamily K member 5)
- KIF18B (kinesin family member 18B)
- MELK (maternal embryonic leucine zipper kinase)
- NOS3 (nitric oxide synthase 3)
- NPHP4 (nephrocystin 4)
- NR4A2 (nuclear receptor subfamily 4 group A member 2)
- NUDT21 (nudix hydrolase 21)
- PHGDH (phosphoglycerate dehydrogenase)
- PHKB (phosphorylase kinase regulatory subunit beta)
- PKP3 (plakophilin 3)
- PRCP (prolylcarboxypeptidase)
- PRDM4 (PR/SET domain 4)
- PTK2B (protein tyrosine kinase 2 beta)
- PTMA (prothymosin alpha)
- RITA1 (RBPJ interacting and tubulin associated 1)
- RRAGA (Ras related GTP binding A)
- SMC1A (structural maintenance of chromosomes 1A)
- TAFAZZIN (tafazzin, phospholipid-lysophospholipid transacylase)
- UBE2C (ubiquitin conjugating enzyme E2 C)
- UBE3B (ubiquitin protein ligase E3B)
- UBQLN2 (ubiquilin 2)
- ULK2 (unc-51 like autophagy activating kinase 2)
- ZNF93 (zinc finger protein 93)
- ZNHIT1 (zinc finger HIT-type containing 1)
- ZRSR2 (zinc finger CCCH-type, RNA binding motif and serine/arginine rich 2)

Down-regulated or lower (9):
- CADM4 (cell adhesion molecule 4)
- ELP4 (elongator acetyltransferase complex subunit 4)
- ANKRD10 (ankyrin repeat domain 10)
- AKAP1 (A-kinase anchoring protein 1)
- BRD4 (bromodomain containing 4)
- COLGALT2 (collagen beta(1-O)galactosyltransferase 2)
- FOXG1 (forkhead box G1)
- ARF1 (ARF GTPase 1)
- FRS2 (fibroblast growth factor receptor substrate 2)
